Organism: Rattus norvegicus
Source: Enrichr library TG GATES 2020
Set type: genes differentially expressed in rat or human cells and tissues after a compound
Resource: https://toxico.nibiohn.go.jp/english/

Genes (80):
- Abcg5 (ATP binding cassette subfamily G member 5)
- Abcg8 (ATP binding cassette subfamily G member 8)
- Acer2 (alkaline ceramidase 2)
- Acox2 (acyl-CoA oxidase 2)
- Acsf2 (acyl-CoA synthetase family member 2)
- Alas1 (5'-aminolevulinate synthase 1)
- ALDR5
- Arhgef26 (Rho guanine nucleotide exchange factor 26)
- Asap2 (ArfGAP with SH3 domain, ankyrin repeat and PH domain 2)
- C11h21orf91 (similar to human chromosome 21 open reading frame 91)
- C5l1 (complement C5 like 1)
- Cdkl4 (cyclin-dependent kinase-like 4)
- Clec4m (C-type lectin domain family 4 member M)
- Clic2 (CLIC family member 2)
- Crebrf (CREB3 regulatory factor)
- Cyfip2 (cytoplasmic FMR1 interacting protein 2)
- Cyp3a23-3a1 (cytochrome P450, family 3, subfamily a, polypeptide 23-polypeptide 1)
- Dock11 (dedicator of cytokinesis 11)
- Egr1 (early growth response 1)
- Ephx2 (epoxide hydrolase 2)
- Fkbp5 (FKBP prolyl isomerase 5)
- Foxo3 (forkhead box O3)
- Ggact (gamma-glutamylamine cyclotransferase)
- Ggct (gamma-glutamyl cyclotransferase)
- Giot1 (gonadotropin inducible ovarian transcription factor 1)
- Gna14 (G protein subunit alpha 14)
- H2-q7-ps1 (histocompatibility 2, Q region locus 7 like, pseudogene 1)
- H6pd (hexose-6-phosphate dehydrogenase (glucose 1-dehydrogenase))
- Herpud1 (homocysteine inducible ER protein with ubiquitin like domain 1)
- Hs2st1 (heparan sulfate 2-O-sulfotransferase 1)
- Hspb1 (heat shock protein family B (small) member 1)
- Hycc2 (hyccin PI4KA lipid kinase complex subunit 2)
- Icam1 (intercellular adhesion molecule 1)
- Idi1 (isopentenyl-diphosphate delta isomerase 1)
- Igg-2a (gamma-2a immunoglobulin heavy chain)
- Iglc1 (immunoglobulin lambda constant 1)
- Il6r (interleukin 6 receptor)
- Ip6k2 (inositol hexakisphosphate kinase 2)
- Itga6 (integrin subunit alpha 6)
- Jund (JunD proto-oncogene, AP-1 transcription factor subunit)
- Klf13 (KLF transcription factor 13)
- Klf15 (KLF transcription factor 15)
- Klf9 (KLF transcription factor 9)
- Lepr (leptin receptor)
- LOC100912167 (uncharacterized LOC100912167)
- LOC100912622
- LOC102546432
- Lpin1 (lipin 1)
- Masp2 (MBL associated serine protease 2)
- Me1 (malic enzyme 1)
- Mon2 (MON2 regulator of endosome-to-Golgi trafficking)
- Mpi (mannose phosphate isomerase)
- Nr0b2 (nuclear receptor subfamily 0, group B, member 2)
- Otub2 (OTU deubiquitinase, ubiquitin aldehyde binding 2)
- Pim3 (Pim-3 proto-oncogene, serine/threonine kinase)
- Pkdcc (protein kinase domain containing, cytoplasmic)
- Pla2g12a (phospholipase A2, group XIIA)
- Pmepa1 (prostate transmembrane protein, androgen induced 1)
- Polg2 (DNA polymerase gamma 2, accessory subunit)
- Pptc7 (protein phosphatase targeting COQ7)
- Proser2 (proline and serine rich 2)
- Pxmp4 (peroxisomal membrane protein 4)
- Rasgef1b (RasGEF domain family, member 1B)
- Rbm26 (RNA binding motif protein 26)
- Rell1 (RELT-like 1)
- RT1-Db1 (RT1 class II, locus Db1)
- Rtp3 (receptor (chemosensory) transporter protein 3)
- Sh3bp5 (SH3-domain binding protein 5)
- Slc13a5 (solute carrier family 13 member 5)
- Slc16a10 (solute carrier family 16 member 10)
- Slco1a4 (solute carrier organic anion transporter family, member 1a4)
- Spice1 (spindle and centriole associated protein 1)
- Spring1 (SREBF pathway regulator in golgi 1)
- Tef (TEF transcription factor, PAR bZIP family member)
- Tiparp (TCDD-inducible poly(ADP-ribose) polymerase)
- Tle1 (TLE family member 1, transcriptional corepressor)
- Tp53inp1 (tumor protein p53 inducible nuclear protein 1)
- Tsx (testis specific X-linked gene)
- Usp2 (ubiquitin specific peptidase 2)
- Zfp354a (zinc finger protein 354A)

Gene set: 7d EME
